Organism: Homo sapiens
Source: Enrichr library Sciplex Drug Perturbation Signatures 2025
Set type: genes differentially expressed after treatment with a drug or compound
Resource: https://jaspar.elixir.no/

Up-regulated or higher (497):
ABCC4, ABHD2, ABHD8, ABL2, ACACA, ACAD10, ACSS2, ACYP2, ADAMTS3, ADGRE2, AGO2, AHI1, AK3, AKIRIN1, AMFR, AMOTL1, ANK1, ANKH, ANKRD13C, AP1S2, AP2B1, APTX, ARHGAP11B, ARHGAP15, ARHGAP21,
ARID1A, ARID1B, ARL5A, ARMH3, ASH2L, ATAD2, ATAD5, ATP1A4, ATP2A3, ATP6V1E1, BABAM2, BAIAP2L1, BCL2L12, BCLAF1, BOD1L1, BPTF, BRAF, BRCA2, BRD4, BRIP1, BSDC1, BTAF1, BTBD1, BTBD9, BUB1,
BUD23, CALM2, CALR, CAP1, CBFA2T3, CCDC91, CCM2, CCNL1, CCT2, CCT4, CD2AP, CDC123, CDC42BPA, CDC45, CDK5RAP2, CDK6, CELF2, CENPF, CENPL, CENPP, CEP152, CEP83, CHAF1A, CHCHD3, CHD4,
CHD8, CHD9, CIB1, CLEC16A, CLNS1A, CLOCK, CLYBL, CMBL, CNKSR3, CNOT1, CNST, CNTRL, CORO2A, CR1L, CRADD, CSNK2A2, CTCFL, CTDSPL, DARS1, DCAF10, DDB1, DDI2, DDX6, DECR1, DENND1A,
DEPDC5, DFFA, DGLUCY, DHX30, DIAPH1, DMWD, DNAJB14, DNAJC1, DNAJC5, DNAJC9, DROSHA, DTL, DYNC1LI2, EEF2K, ELP4, EML2, EMSY, ENSA, EP400, EPB41, EPC1, EPHB6, EPHX2, EPRS1, ERC1,
ERCC2, ESYT1, ESYT2, EWSR1, EXOC4, EXOC6, EZH2, FAM184A, FAM89A, FANCA, FANCD2, FBXL13, FBXL17, FDPS, FLNA, FLNC, FNDC3B, FOXJ3, FOXK2, FOXP1, FSCN1, GCN1, GFOD1, GK, GLE1,
GLRX3, GLYAT, GMPR, GNGT1, GNL2, GOLGA3, GORASP2, GPBP1L1, GPC5, GPD2, GPR107, GRB10, GRIN2D, GTF2IRD1, H2AZ2, H3C12, HADHB, HARS1, HBG1, HBG2, HCFC1, HDAC4, HEATR1, HIBADH, HIPK2,
HMGCS1, HNRNPA1, HNRNPDL, HNRNPR, HOOK3, HP1BP3, HSDL2, HSP90AA1, HSPG2, IARS1, IBTK, IGF2BP1, ILRUN, INSIG1, INTS1, INVS, ITFG1, ITGB3BP, KARS1, KAT6A, KCTD13, KCTD9, KDELR1, KEL, KIAA1328,
KIF15, KIF20B, KIFC3, KLHL20, KMT2A, KMT2E, LARS1, LIN52, LMBR1, LMNB1, LPGAT1, LPIN1, LRP12, LRRC69, LRRFIP2, LSR, LYPLA1, MACF1, MACROH2A1, MAD1L1, MAK16, MAP2K1, MAP4, MAP4K4, MAPK1,
MBNL2, MBOAT2, MCM4, MED27, MEF2C, METAP1, METTL15, MFSD12, MIMS1, MIPEP, MLLT10, MLXIP, MORC3, MORF4L2, MPHOSPH9, MPRIP, MRPS18B, MTCH2, MTHFR, MUSK, MYL6, MYO3B, NAA25, NADK2, NBAS,
NCOA1, NCOR2, NDUFV3, NEDD4L, NEMP1, NFATC2IP, NFATC3, NFE2L1, NIBAN1, NIPBL, NLRP1, NME7, NOSTRIN, NPEPPS, NR2F2, NR3C1, NUCB1, NUP155, NUP214, NUP62, NUP98, ORAI2, OSBPL8, PARP1, PAXIP1,
PCBD2, PCBP2, PCDH9, PCSK6, PDIA6, PDPK1, PDS5A, PGK1, PHC3, PHF12, PHF20, PHKA2, PHKB, PI4KA, PICALM, PIK3CB, PLCL1, PLD3, PLEKHA5, PLIN3, PLK4, PLOD3, PNPT1, POLE, POM121,
POTEF, PPARGC1B, PPIL2, PPP2CB, PPP2R5A, PRAME, PRDX1, PRKAR2A, PRKCB, PROC, PROS1, PRPF40B, PRR14L, PSMA1, PSMA7, PSMC6, PSMD5, PTCD3, PTH2R, PTK2, PTK2B, PTRH2, PUDP, RAB10, RAB11FIP3,
RAB28, RABL6, RAD18, RAP1B, RAVER2, RBL1, RBM15, RBMX, RC3H2, RCOR1, RDH11, RFC3, RFX7, RHD, RHEB, RILPL1, RMND5A, RNF138, RNF149, RNF24, RPL10A, RPL15, RPL18, RPL27, RPL35,
RPL4, RPLP0, RPN2, RPS10, RPS11, RSPH3, RSRP1, RTL10, RUNX1, SASH1, SBNO1, SCARB1, SCLT1, SDCCAG8, SEC22A, SEC62, SENP1, SERBP1, SERGEF, SERINC1, SERPINB1, SFSWAP, SH3KBP1, SIK3, SIMC1,
SIRT1, SKA2, SLC25A1, SLC25A16, SLC25A21, SLC25A37, SLC25A40, SLC30A5, SLC33A1, SLC35A4, SLC35D2, SLC38A9, SLCO2B1, SMAD2, SMAP2, SMARCAL1, SMIM8, SNRNP70, SPC24, SPG7, SPIDR, SPRED2, SPTLC1, SRBD1, SRPK1,
SSB, SSR2, ST3GAL1, ST6GAL1, ST8SIA6, STAU1, STIM1, STK4, STON2, STRN, STX7, STXBP5, SUB1, SUGP2, SUPT16H, SUPT3H, SYNGAP1, TAC4, TAGLN2, TANGO2, TANGO6, TAPBP, TBC1D22B, TBC1D5, TBCK,
TCAIM, TEX2, TFDP2, TFPI, TGFB1, THOC7, TLK1, TMEM161B, TMEM192, TMEM41B, TMX1, TNFAIP8, TNFRSF10B, TNPO1, TOP6BL, TP53BP1, TRIM33, TRIM56, TRIT1, TRNAU1AP, TRRAP, TTC7B, TTL, TUSC3, TYK2,
U2SURP, UBA6, UBAC1, UBE2E1, UBE2J2, UBE2L3, UGGT2, UNC13D, USP34, USP49, USP8, VARS1, VAV1, VEPH1, VEZF1, VKORC1L1, VPS13B, VWDE, WDR43, WDR70, WWC2, XPC, XPO1, XPO6, XRCC2,
XRCC6, YARS1, YIPF4, ZBTB20, ZBTB35, ZC3H12C, ZC3H13, ZDHHC14, ZDHHC20, ZDHHC5, ZFAT, ZFP64, ZFYVE28, ZMYM4, ZMYND8, ZNF106, ZNF121, ZNF195, ZNF197, ZNF623, ZNF83, ZZZ3

Down-regulated or lower (499):
ITGA5, DYRK1A, ALG13, SLC5A3, NPM1, MTOR, ZFX, ASCC3, SUMF2, TCF3, DOCK11, NDUFB7, CCT3, SOS1, STRN3, CTSC, ETNK1, HSP90AB1, NLK, MGAT5, TUBB, CLIP1, CDR2, SEC11A, SND1,
MAP3K5, TOP3A, TRAM2, RSF1, CREBBP, RUFY2, AHNAK, TES, TTC17, SLC25A3, IPO9, ANKRD11, IPO7, UBP1, MAP7D3, RPL23A, WARS1, ANO10, PTMA, CCSER2, ARPC1B, SYNJ1, PUM2, MGRN1, PPM1E,
ELOVL5, ATP11A, ARIH1, TIAL1, GLG1, NUP58, RPS27, ATG5, DGCR2, SAMTOR, SH3BP5, ACTR2, HNRNPA2B1, RHOBTB3, CBFA2T2, TOP3B, SRPK2, NGLY1, MAN1A1, EIF4G3, RPS29, CRKL, VPS13D, GPATCH4, SLC7A11,
TCF12, HUWE1, CYP20A1, SRRM1, INTS7, CHST11, MAPK14, IGF2BP2, PMEPA1, TXNRD1, FOXO3, ARHGAP6, JARID2, E2F3, IMMP2L, ADAMTSL4, PSME4, EGF, ARHGAP24, SNX8, MINDY3, DCAF6, ADIPOR2, ARL15, RPL6,
CIZ1, SETD5, SAMSN1, RPL22, CCDC88A, DPY19L1, VTA1, TBK1, AIG1, DSTYK, BAZ2B, EIF3H, PPP2R5E, PARD3B, DLG1, PCDHB16, JUP, NUFIP2, ASXL2, SPTBN1, CYTH3, PLEKHB2, CEP350, RAB11FIP1, RPS12,
ANKRD12, TDRD3, SEMA3A, VPS29, UBE2D3, TMEM59, DBF4, FBXO42, PALS1, HBE1, FN1, ATXN2, YY1AP1, TOP2B, CHORDC1, CTBP2, MRTFB, ARPC2, EEF1B2, TAF12, CRPPA, TIAM2, GPATCH8, NDC1, BMPR2,
YWHAZ, SETD2, EXT2, LYN, CMSS1, KDM3A, ZNF277, CDH12, MTERF1, AGAP1, SLC7A1, CCNI, TMCC1, NAP1L4, EFTUD2, TCF7L2, APPBP2, MOB1B, SLC3A2, ATP5F1B, CDK13, RNF213, SPATS2, ZC3H8, PPP6R2,
MIB1, YEATS2, DNAJC3, FBXO11, FAM120B, HSPA9, GOLGA2, ITSN1, SBF2, PIK3CA, RREB1, USP6NL, CSNK1A1, TXNIP, PIP4K2A, ABHD18, CLASP2, SSH2, ZNF280D, CABIN1, GDNF, VPS13C, SRRM2, RERE, TEC,
POLR3E, CLINT1, GAB2, YES1, ZC3HAV1, FAM13A, AHCYL2, ADGRB3, KMT2C, AK1, BCAT2, SCN9A, KRT8, TMEM87A, BAZ1A, RPL27A, MINDY2, OS9, CFAP70, MGA, HIP1, NF1, FBXO17, RHCE, FNBP1,
DHRS3, FAU, MARCHF3, GMDS, WDFY2, CALU, SORBS1, ADGRV1, CDK7, RPS27A, EPC2, GEN1, SCAI, KLHDC10, RSRC1, SLC38A1, EDEM3, QSOX1, CD58, LDLR, NSD3, TRPC4AP, WAC, PIP5K1A, CAPZB,
PCSK7, RAP1A, RTN4, IGF2BP3, DHX36, CLTC, PDE8A, HBA1, NRF1, GRB2, WRN, MED15, ESF1, GOLPH3, CPEB4, PSMB1, SLC18B1, DOCK8, MCPH1, B4GALT5, RNPEP, TIMM44, DNAJC6, STAT3, ZZEF1,
CASP3, AP3B1, GANAB, CHSY1, TANC2, RHAG, SKAP2, ABL1, SMYD3, PDE11A, VEZT, ARFGEF2, CPED1, CENPC, HSPA8, FXYD5, GPHN, MEIS2, UBE2H, SLC35F5, KPNA4, NUP205, LRP5, FAM133B, BSG,
IWS1, UBR1, ARHGAP18, SERP1, IPMK, PEX14, MADD, PRKCSH, RAD21, NISCH, MAZ, WHRN, TANK, SEC31A, ZFAND3, WDR48, HSPB1, RPL28, SF3A2, PSEN1, TAF15, LARS2, TNFRSF10A, ELOF1, MPHOSPH10,
ABHD5, NR6A1, PTP4A2, ZNF292, TMEM131, H2AC6, ORC3, KANSL1, MYCBP2, IP6K1, PPIB, MAPKAP1, HEATR5B, ERC2, KYNU, ATP6V0D1, SSH1, ANLN, PDSS2, GCLM, FAM168B, IPO11, AGO3, NMU, COMMD1,
DYNC1H1, MOB1A, TCP1, USP32, TBC1D22A, PTGES2, RACK1, ATF7IP2, ZNF24, SIN3B, DNAAF9, MTCL2, ZFAND6, RHOA, TGFBR3, MTREX, ECPAS, ARHGEF7, RARS1, STK40, LCOR, RPS2, SF3A3, WDR44, DDX50,
NRDC, SFPQ, PSMD14, TBCA, TNRC6B, BST2, SEPTIN6, GABRG3, GXYLT2, MKLN1, EEF2, VPS8, CKAP5, AKAP9, ALG5, ASPM, UIMC1, RNF111, TOGARAM1, KIF13A, GNAQ, TBL1X, ACO2, CPEB3, KDM2A,
COX5B, TMC6, TRIM24, POLR2J3, ATOSA, EIF2B3, COP1, SGMS1, VOPP1, MAN1A2, RNF217, WDR33, LYRM4, FRRS1, GSTP1, PAPOLG, FAF2, RUNDC1, KRT18, TAX1BP1, NALF1, ZNF207, PSMD11, ERN1, SCAND3,
HSP90B1, FAM135A, RELN, CFH, MARK3, DDHD1, PKN2, MTF2, MAPK6, CPSF2, RPS24, ASCC1, CSDE1, ITCH, MZT2A, TMEM63B, SMAD3, ATP6V0A1, NCAPD3, GLYR1, YIPF5, PDCD6IP, QKI, SLC12A6, NFYC,
LRRC8B, KSR1, ZFPM2, STAG2, CNOT10, TRA2B, EGLN1, TACC3, P2RX1, CALN1, ANKRD50, PKM, RPL9, CENPE, CNTNAP2, SSBP2, ZNF609, QRICH1, KCTD11, ADAM10, INO80, CTCF, SMAP1, RAB3GAP2, COX6A1,
MED13, CHUK, DHX9, SELENOO, SKIC3, KDM5A, GIPC1, JMJD1C, PHB2, OSBPL9, PTGES3, GTF2E2, CHD3, PRKACB, WDR26, RPS9, TRIM38, MKI67, SCAF8, GATAD2B, TNIK, WDR4, HLCS, PLIN4

Set: K562 PF-3845 10UM 24H
